Organism: Homo sapiens
Source: Enrichr library L1000 Kinase and GPCR Perturbations
Set type: genes differentially expressed after knockdown, knockout, mutation or overexpression of the named gene
Resource: https://clue.io/

Up-regulated or higher (300):
AANAT, ABCB7, ABCC5, ABTB2, ACSL6, ADPRH, ADTRP, AFTPH, ANK2, ANKRD53, AP4S1, APH1A, ARAP2, ARNT, ASAP2, ATF6, ATP2B3, ATP6V1G2, ATP8A2, B2M, BFAR, BRAF, C13ORF41, C3orf36, CACNA1F,
CACNA2D1, CACNB4, CALCOCO1, CALCRL, CALU, CAMK2B, CATSPERB, CBFA2T2, CBLB, CCDC30, CCDC92, CCL25, CCNK, CCS, CD207, CD83, CDHR1, CDIPT, CDKN1A, CEBPD, CFAP46, CHD2, CHKA, CLDN3, CLEC1A,
CLSTN3, CLUL1, COPA, CSNK1G1, CTSD, CTTN, CUX1, CYLC1, CYP2U1, CYP4F11, CYTH1, DCT, DDIT4, DDR1, DDX24, DEGS1, DIAPH1, DIAPH2-AS1, DNAJB2, DNAJC4, DNM2, DPM1, DPP8, DRD1, DUSP21,
DYRK3, EDA, EGLN1, ELAC2, ELF1, ELL, EN1, EPB41L1, EXD2, EXOC7, FAIM, FARP2, FEM1B, FFAR3, FLCN, FLJ42627, FLT1, FUT1, FUT3, FXR1, FZD1, GAB1, GABRG3, GADD45A, GALE,
GALNT12, GALR1, GDF11, GGTLC1, GJB5, GMEB2, GML, GNAO1, GNAS, GOLGA2, GOT1, GPR15, GPR39, GRIK1, GRIN2B, GUCY2F, HERC6, HIF3A, HLA-G, HPS6, HSPA9, ID2, IFT57, IGSF1, IKBKB,
IKZF2, IL13RA1, IL23A, IL4R, INTS1, IQCK, ITGB4, KANK3, KAZN, KCNA1, KCNE2, KCNK5, KDM3A, KDM6B, KIAA0753, KIR2DL4, KLF5, KRT12, KRTAP1-3, LAP3, LARGE1, LATS1, LDAF1, LOC100093698, LOC100131825,
LOC100294145, LOC220077, LOC51145, LOC647070, LRRC8D, LRRTM2, MAP2, MARCHF3, MC2R, MCPH1, MEGF8, MELTF, MICAL3, MKRN3, MLLT10, MOCS1, MOGAT2, MRPL9, MSI1, MTSS2, MUC7, MYH14, MYL12B, MYL9, MYO1E,
NCDN, NCOA3, NCOR1, NDUFAF5, NIPBL, NLGN4X, NR6A1, NRG1, NRXN2, NTSR2, NUDT18, OGA, OR1E1, OR2B2, OR7A10, P2RX3, PACC1, PATJ, PCDHA9, PCDHGA8, PDC, PDE6A, PDE6H, PDPR, PEX5L,
PFDN2, PFKFB4, PKD1L1-AS1, PLEKHG3, PLP2, PNKP, PNMA2, PPARD, PPEF1, PPFIA4, PPP1R37, PPP2CB, PPP2R5B, PRR14L, PRSS12, PSG4, PTPRB, PTPRO, PVR, R3HCC1L, RAB23, RAB6A, RANBP17, RAP1GAP, RB1,
RGS11, RGS12, RGS7, RIC3, RNF121, RNF122, RPL23AP32, RPL35A, RPN1, SAFB2, SGCB, SH2D2A, SHANK1, SIT1, SIX3, SLC13A4, SLC14A2, SLC19A4P, SLC22A17, SLC24A1, SLC41A3, SLC4A7, SLC6A11, SMAD4, SNAP91,
SND1, SNX13, SOX4, SPATA6L, SPTBN1, ST6GALNAC5, STAU1, STMN4, STXBP5L, SULT1B1, SUV39H1, TACR1, TAF4B, TBC1D29P, TBC1D30, TBX10, TBX3, TICAM1, TLR4, TM7SF3, TM9SF2, TNKS, TP53BP1, TP53I11, TPRA1,
TRAPPC6A, TRIM36, TSG101, TSHZ2, TTLL5, TULP4, TUSC3, UBXN1, ULK1, USE1, VAC14, VPS53, WDR47, WSCD2, YWHAQ, YY2, ZBTB17, ZBTB20, ZFP36, ZFYVE9, ZIC1, ZMYM2, ZNF274, ZNF286A, ZNF44

Down-regulated or lower (300):
SIVA1, SRPRA, UBL4A, CDC20, YBX3, PPP2R5A, HBZ, AFG2B, TAS2R7, TMEM8B, RINT1, LY6G6D, SURF1, PPP2R5E, RPS3, EXOSC2, APBB1, MDN1, CLCN1, PLA2G2E, TTPA, KIF4A, GINS3, VSX1, METTL5,
SAA3P, SYDE1, MPIG6B, KIR2DL3, PLAAT1, LDHB, LOC646934, TRIM45, CPEB3, SYNCRIP, CPSF1, NUP85, ASPM, RPS6, DAP3, RPS24, CHRNB3, TUBGCP2, CD151, NPAT, DCAF13, FBXO40, DDB2, EXOSC5, MRPS2,
ESS2, DZIP1, C5AR2, KLHDC4, STAMBP, LBX1, IGHA1, PLAAT2, PTTG1, CTDP1, EEF1A1, SEC13, NOC4L, SEC63, NBEAL2, SPR, ADAMTS7, BPNT1, SH3BP1, ANXA7, CCNB1, KEL, CYP2W1, CTRL, CNMD,
TNFAIP8, IFT88, RPLP0, KIF14, USP19, FAM114A2, SPC25, RPL23A, RPS3A, CAST, RPS12, TFAM, DCTD, COX6C, PHTF2, FTCD, PITPNB, SKP1, CDK4, PIK3R2, PRPF31, EVX1, TLK2, PARP1, PRDM11,
SLC19A1, MYOM2, ATP6V0B, COX15, TREH, RBM25, PLK4, MCM3, FOXE3, ZKSCAN5, ANKRD26, FEZ2, WRN, MRPS16, SLC2A4, HEYL, LRRC42, USP46, RBM7, SPP2, P2RY6, REN, MTCH2, MPST, TROAP,
AHCYL1, POLR2D, PCCB, PUS1, H2AX, RARS1, CENPA, DGUOK, PTTG3P, KIF2C, PADI4, DSCC1, KAZALD1, RUNX1T1, AP3B1, CYCS, POLR3F, SLC43A1, GET1, ITGAE, POLR2I, SLC15A1, RECQL4, NPY5R, SPACA1,
RPL17, CRACDL, FBXO5, PALS2, OR7A17, SRP72, HNRNPD, EGF, RACGAP1, H4C6, ENTPD2, SMC1A, KIF20A, SCIN, OR1F2P, GNPDA1, SF3A3, TREX2, POLR2K, ARMC7, CABP2, RHCG, ACAT2, CENPN, NUP93,
TFIP11, CCNB2, PIN1, LAMP5, STK16, CBR4, CD247, ARID4B, FASLG, FAAP100, SLC11A1, MIIP, TACC1, MELK, EEF1E1, HMGN2, LARP4, TPST1, RAE1, HNRNPH1, JMJD6, KANSL2, AVPR2, USO1, SOX14,
IL3, TNK2, BRCA2, SPAG7, FAM153A, TIMELESS, CHIA, CROCCP2, FGF22, NUDT2, DDX46, BANP, FBXO41, TCF3, NUBP2, NCAPG2, IFNA5, SPOUT1, KDM4D, RBM48, FLJ20712, RPS27, BIRC5, TRMT13, CDKN2A,
SDHB, LBR, PPP6R3, RPS26, RPS13, PRRX2, RPS15A, SCTR, ZW10, PES1, SMAP1, RHOT2, THAP9, RPSA, TLE6, TRPV5, SDHD, SNRNP40, KIF11, NFX1, EBNA1BP2, LINC01711, RPL13A, RPL13P5, SSX7,
UPF3A, KCNC2, RAD51, CRHR2, SUV39H2, CDK1, CENPI, LYRM1, ZBTB24, NR1H2, SLC35B1, CDK5R1, COX8A, PSME1, NUP188, IHH, ADAM3A, NPPB, PCNA, PUF60, COPS3, CDC45, GRB14, QPCTL, COPS4,
NOL6, CCNA2, NXF2, PDX1, OR2J3, CWC25, ARL6IP4, PPP2R3C, AURKB, HTN3, RPS15, RRP15, RCOR1, SPDEF, SND1-IT1, SMIM2, ELOVL6, CAB39, CDC25B, RECK, MRS2, TRAPPC3, SLC49A3, ZNF770, YAF2

Gene set: MAP2K6 knockdown 96h PC3
